# TP63 (DataSet_01_330)

Organism: Homo sapiens
Source: KnockTF
Method: differential expression after knockdown or knockout of a transcription factor or cofactor; direction is not given

Most changed genes, in the source's order (500):
IL1A, MMP10, MGAT4A, CP, MIR205, TP63, SLC46A3, SERPINE1, CC2D2B, NRG1, FAT2, SERPINB13, SELENOP, C3, STEAP4, AHNAK, DUSP6, DPH2, GBP2, CPEB4, C11orf24, LCN2, VSNL1, FUCA1, TMEM109,
CTSO, LIF, MMP13, MYBL2, IL1B, GPX2, ADAMTS1, LPAR3, SLC7A11, NEDD8, JAG1, SNAI2, KRT5, CRISP3, CFB, PRKCH, VSIG1, NECTIN1, BIRC3, TMEM45B, SECISBP2L, PXDN, MUC1, MMP1, NIBAN1,
ARPIN-AP3S2, IDO1, MMP7, SLC1A3, FMNL2, FJX1, SLPI, KRT15, TNS4, CLCA2, ANXA10, SATB1, YPEL3, ERI3, RRAGD, PPP4R4, SKP2, MUC20, TGFB2, LIPA, FHIP2A, GASK1B, IPO4, TGM2, TIMP2,
TGFA, DUSP7, TYRP1, AGR2, NTAQ1, PTS, CDCA8, FRMD6, GADD45A, ACP3, TOMM34, ZC3H6, ITGB2, IFRD1, PGM2L1, ZBTB20, SECTM1, ERGIC1, CTSS, SDC1, RASSF6, CYFIP2, VTCN1, BNC1, TP53INP1,
TNS3, CCDC80, SLC6A9, SLC29A1, GBP4, GM2A, ANXA9, PLA2G4A, TMC5, UGDH, SPNS2, SLC6A15, KLF7, ADAT2, TFPI2, SLC47A2, UGCG, IL24, CDC25B, CYP2S1, RNF41, ST3GAL5, PHF5A, PTPRJ, MPZL3,
TUBE1, KRT6A, SFN, IRS1, CCNE2, FGB, S100A2, TRERF1, LIPH, AADAT, HORMAD1, GCH1, STYK1, KLHL24, PHLDB2, E2F5, VGLL1, PYCR1, TFPI, SMPD1, GRB10, IL4R, APOBEC3H, MEST, INSR,
PLAT, PPP6R1, SULF2, CDK5RAP3, CXCL17, ALDH3B1, TAF9B, RAPGEFL1, CDH5, OXSR1, CPEB3, EVI2B, AMOTL1, NUDT2, CHAC1, B4GALNT1, HBP1, MFNG, BDKRB1, CGN, STK26, FBXO32, CA2, FADS3, STC2,
NTN4, PLXNA2, TLR3, CYBRD1, SLC17A5, CCDC14, CEACAM6, TCOF1, CASTOR2, RRS1, IFI27, PTHLH, HSPA4L, DSC3, CSTA, ZMPSTE24, KLRA1P, STON2, CNGA1, DLEU1, RAI14, FSTL1, ARRDC3, LYPLA1, PXMP2,
KLK9, PPIC, TAF1A, UGT1A1, TMT1A, PLAAT4, SNORA61, CDCA7, PIGF, LMO7, ICAM1, BDKRB2, HIPK3, FERMT1, SLC25A37, KPNA5, FAM171B, TRANK1, FGFBP1, FABP5, TNRC6B, PLAGL1, SERPINB7, KCNJ15, TJP3,
CST6, MAP3K13, AFAP1L2, MAML2, MX1, XAF1, OTUB2, METTL3, GRAMD1C, UGT2B11, CD44, CFAP263, KCTD20, PSAT1, ITGB3BP, MIGA1, TFAP2C, PKP4, PUS7, TM4SF1, LYPLA2, YPEL2, TM4SF18, CNTN1, NOB1,
BCAT1, KITLG, PDLIM1, GNAI1, AMIGO2, CDC42EP1, STAC, SELL, FOXM1, WIPI1, PCDH19, ADGRF1, STX19, GULP1, DET1, MRPS14, PDPN, SLC25A15, HAS3, RNF103, MKKS, SMAGP, GPC1, ETV4, KATNB1,
LXN, NOTCH2, NAALADL2, ITGA6, BYSL, SMPDL3A, KRCC1, SNHG12, ANXA8, SLC7A5, PLAG1, DSG3, GSDME, MFSD11, ACSL5, KAT2B, RHPN2, KCNN4, LYRM2, AADAC, KCNQ5, MAK16, TYW3, FHOD3, IL33R,
IGFBP3, COL17A1, SLC35D2, PIM2, SLC2A3, RGS20, SCHIP1, TNFSF10, IKZF2, LYZ, PDCD4, GSDMB, TRIM16L, POLR1H, SLC2A9, KIFAP3, TSKU, SLC12A8, RAP2B, LMBRD1, MANSC1, DPYD, SESN3, E2F4, COL12A1,
RASA2, FAR2, ABTB3, GOLGA8B, AMOT, GBP1, CDKN1B, SEMA3C, PUM3, CENPV, SLC13A3, JOSD1, KIFC3, TAF4B, WDR77, TBCEL, COBLL1, LAMC2, SAMD9L, CREB5, OSBPL3, RPP40, SPINT1, TUBA4A, PSG6,
CDCA7L, SIKE1, TRNT1, RABEPK, NME4, GABRP, MDN1, ALDH1B1, TGFBR2, URB1, ALKBH2, AAGAB, ABL2, ERAL1, SENP2, TRIB3, TMCO6, ALDH1L2, SH3PXD2A, HCFC2, ZNF692, CLCN4, MINDY2, SNORD31, PDGFB,
FLJ42627, NR2C2AP, PTGS1, VEGFA, MCCC2, DHRS11, ANTXR2, STAG3L4, CCPG1, LZTR1, CCNB1IP1, SLC20A1, SNORD49A, SOCS2, MSH5, SEMA3B, NOP16, BTRC, STX6, CENPT, AEN, RAB38, GINS3, STRADB, PLK2,
GPATCH4, EIF4EBP2, TMPRSS2, PMM2, KLK10, CALB2, ADAMTS3, HSD11B2, SLC25A20, REP15, HPSE, GLIPR2, MXD1, UBQLN4, RSAD2, RETREG1, MIR17HG, APOL1, MSTO1, ABHD14B, XPOT, CDK14, BTG3, SMYD5, DLK2,
FAH, GCNT3, AHSA2P, TMEM41B, PSTPIP2, PLSCR4, MIR520B, PIGW, CPVL, MACIR, SLC38A9, CAV1, SAMTOR, USP31, CALML4, CORO1C, CCDC88C, SGK3, ME1, ZNF483, P2RY2, FHOD1, NSF, CFL2, E2F7,
ANKRD46, GPR137B, PLEKHB1, XYLB, JPH1, ADD2, AHNAK2, NT5DC2, METTL1, CDKL1, VANGL1, CDKN1A, DCP2, MMP12, CELSR1, SQOR, SRXN1, NCEH1, ANAPC7, EMG1, HNRNPUL1, TOMM5, TRIM16, ANGEL1, TARBP1,
CYLD, MYO19, POLR1G, SPATA2, PEAK1, DROSHA, RALGPS2, ARHGAP21, P2RX5, STC1, DSN1, SNORD45C, PSMB9, SAXO1, FEZ1, FKBP14, RIC1, TRIP13, PIK3R3, MYO1D, SULT1A1, RRP12, DUS1L, LRP4, TLCD1
